Organism: Homo sapiens
Source: Harmonizome dataset CMAP Signatures of Differentially Expressed Genes for Small Molecules
Set type: small molecule perturbation
Association: gene-small molecule associations by differential expression of gene following small molecule perturbation
Measurement: gene expression by microarray

Increased expression (98):
ACSL5, ADCY6, ALDH6A1, ALDOB, ANKFY1, AQP1, ARVCF, CDK13, CHRNG, COL14A1, COMT, COX6A2, CTIF, CYP2B7P, DIO2, DLC1, EDA, EDN3, EIF2AK1, EPM2A, FBN1, FBXO4, FGF1, FKBP10, FRMD4B,
FXYD5, GAS6, GGA2, GJB3, GNG13, GNGT1, GRIP2, GRK5, HCLS1, HFE, HLA-A, HYAL1, IAPP, IRS4, JADE2, KCNAB2, KIF1C, KIF21B, KIF25-AS1, KIT, LBX1, LINC00472, LPAR3, MCAM, MEFV,
MKRN3, MST1, NEFM, NOX5, NRF1, NXF2, PARVA, PCDH7, PCDHB3, PDE6B, PDZD2, PHF3, PITX1, PLXNB1, PRKD1, PTGFR, PVR, RAB35, RAD54L2, RASAL2, RFPL3, RTN2, RUNX1, SAYSD1, SCRG1,
SERGEF, SHFL, SIRT5, SLC6A16, SNAPC2, SPICE1, SPON1, SRGAP3, SUGP1, TG, THPO, TIAM2, TLR4, TRABD, TSC22D2, TTC38, TUBGCP3, TWIST1, ULBP1, UPF3A, YY2, ZNF318, ZNF384

Decreased expression (97):
CCNO, TMEM158, PADI1, RPL23AP32, VCPIP1, SRD5A3, LOC390998, C10orf95, QTRT1, MATK, JMJD4, PTPRE, SNHG3, NPIPB15, TIMM50, RNF19A, CST6, CTNNBL1, TIGD6, CYP26A1, DCLRE1A, SREK1IP1, ASPN, BRIP1, SLC17A5,
ZNF665, LZTFL1, WLS, TRPM4, CNNM1, GPATCH3, CHRM3, TCTN1, BFSP1, LZTS3, SFRP5, SLC35C1, RHPN1-AS1, HIVEP3, NOL12, IPO8, SPINK4, NLGN1, CILK1, ZNF506, JRKL, RPAP2, MED31, ARHGAP11A, KLHL36,
NCALD, RNF25, PMCHL1, MYO1F, RPGRIP1L, VASH1, TMEM212, ENTREP1, WDR25, TESC, KLHL28, P2RY1, ZNF37BP, PTPRU, CLCN6, SYCP2, EXOC5, INO80D, ZSWIM1, CLDND1, MCTP1, NELL2, CLSPN, LARP6, TRMT9B,
LOC257152, PIM2, TARP, ATAD5, RAPSN, CACNA1H, TBC1D2, SLC41A3, ZFAND3, CLDN17, LOC100131532, HOXC5, KCNK12, TMEM254, PDE6C, PRSS50, MXD3, FUZ, HTR1E, LINC00597, H2BC10, CAMTA1

Gene list: prazosin-6475
